# RBM34

Organism: Homo sapiens
Source: CM4AI KOLF21J CRISPRi Gene Perturbation Atlas, Harmonizome

Up-regulated genes (272):
AARS1, ABCG8, ACOT1, ACSL5, ACSS1, ACTG1, ACTG2, ADAM29, ADAMTSL2, ADAP2, AKR1C3, ALOX15, ANKRD65, AOX1, APOBEC4, ARID5A, ARL5C, ARMC10, ATP2B3, ATXN7L2, BEST1, BMP5, BNIP1, BNIP5, BRD4,
BST1, BTBD19, BTNL2, C10orf95, C1orf202, CA4, CABCOCO1, CACNA1I, CACNG5, CALHM2, CATSPERZ, CCL2, CCL28, CCNP, CD177, CD1D, CD22, CD3G, CDHR2, CDKN1A, CFAP100, CFAP45, CFAP54, CFD, CHIT1,
CHRM4, CHSY3, CIST1, CNTN3, COL15A1, COL9A2, CPLX1, CRH, CTU1, CTXN2, CXCL1, CYP3A4, CYP3A43, CYP7B1, DBX2, DCST2, DERPC, DMRT1, DNAAF19, DNAH12, DOK7, DUSP15, DUSP26, DUSP9, ECT2L,
EGFL8, EGR2, EIF3CL, ELF4, ELMOD1, ENDOD1, EPB41L4A, EPN3, ERBB2, EXOSC9, FAM107A, FAM110A, FAM178B, FAM86B2, FBXO4, FGD5, FIBIN, FLRT3, GABRG1, GARIN2, GDPD4, GDPD5, GH1, GJA5, GORASP1,
GPR26, GPR34, GPR62, GRAP2, GRAPL, H2BC1, H4C1, HAPLN2, HAS1, HDC, HEPHL1, HKDC1, HMGCLL1, HRH4, HSF1, HTR3E, IFIH1, IGSF22, ITGA11, ITIH2, ITIH4, JSRP1, JUNB, KCND1, KCNK9,
KLHL41, KRT8, KRTAP12-1, LDHC, LEP, LGALS2, LGR6, LRRTM1, MAD2L1, MAGOHB, MAP2K3, MBLAC1, MED9, MEI1, MMP10, MORN5, MPP4, MST1R, MTMR7, MTOR, MYH2, NDRG1, NECTIN3, NEURL4, NME5,
NOX3, NPIPB12, NR1I2, NR4A2, NTRK1, NTSR1, NUDT3, OIP5, OLFM1, OR2A12, OR56A1, P2RY11, PATE4, PAX3, PCDHA1, PCDHGA3, PCDHGB1, PF4V1, PGAM4, PGLYRP1, PHLDA3, PIWIL3, PLAC8, PLCD4, PLET1,
PNMA6A, PPP1R3C, PPP1R3E, PRAM1, PRIM1, PRPSAP1, PRSS50, PSORS1C1, PSTPIP1, PTH2, PTPN22, PXT1, PYCR1, RASA4, RASA4B, RBPMS2, RCE1, RGPD1, RGS11, RHCG, ROPN1, RP1L1, RPN2, RUMY1, SCN10A,
SCNN1D, SERPINE3, SERTM1, SFN, SFTPD, SGK2, SHISA8, SIAE, SIM1, SLC17A7, SLC22A23, SLC26A6, SLC37A3, SLC7A9, SMCO3, SNAP91, SNAPC2, SNPH, SPAAR, SPATA32, SPATA4, SPHKAP, SPI1, SPINK1, SPINT4,
SSTR1, STAB1, SYT5, TAF1, TCEAL4, TEX11, TF, TIGD7, TINCR, TMED6, TMEM139, TMEM171, TMEM184A, TMEM256, TNC, TNFSF4, TNFSF9, TNS1, TOPAZ1, TPH2, TREH, TRIM15, TRIM74, TRPM7, TTC9B,
TTPA, TUBB1, TUBB8B, UBE2J2, UNC5C, UROC1, USF3, WDR87, WFDC13, WFDC6, XCL1, XKRX, ZC3H11A, ZC3HC1, ZCCHC18, ZNF365, ZNF471, ZNF575, ZNF660, ZNF70, ZNF700, ZRSR2
